Set: BRD-K16189898_CHIR-99021_HS578T_24_h_3.33_um
Species: Homo sapiens
Database: Harmonizome dataset LINCS L1000 CMAP Signatures of Differentially Expressed Genes for Small Molecules
Set type: small molecule perturbation
Association: gene-small molecule associations by differential expression of gene following small molecule perturbation
Measurement: gene expression by L1000 assay

Increased expression (88):
DUSP3, SPON1, VAT1, PCOLCE, TPBG, CERS6, ARL4C, SRPX, P4HA1, FOXC1, ID4, PCDH9, PRR7, CADM1, SPRY2, PTN, IL13RA2, FZD1, ZBED2, CA12, ENO1, LAPTM4B, HK2, GPM6B, HS3ST3A1,
ENO2, RRAGD, NFIB, FZD7, BHLHE40, TLE1, AKAP12, SLIT2, ZNF395, FEZ2, PMAIP1, SDC2, FGFR1, SPARCL1, ABCA8, AK4, CPVL, ERAP2, SOX9, PFKP, HOXC10, TMT1A, VEGFA, COL14A1, SPATS2L,
CTSK, GPC4, SOX4, QPRT, TRIB2, DOK5, BNIP3, LPAR1, MGP, TMEM100, ETV5, 1060P11.3, RETREG1, FLRT3, FBLN1, ADAMTS1, PLTP, TNC, COL4A5, COL6A1, OSMR, WWTR1, DDIT4, BHLHE41, PGK1,
MFHAS1, GPX3, FAM162A, EYA1, CLIC5, TGFB3, SPAG4, MOXD1, GEM, SOSTDC1, ETV1, GPI, SERPINF1

Decreased expression (94):
- AMIGO2 (adhesion molecule with Ig like domain 2)
- ASNS (asparagine synthetase (glutamine-hydrolyzing))
- ASS1 (argininosuccinate synthase 1)
- ATP1B1 (ATPase Na+/K+ transporting subunit beta 1)
- AXL (AXL receptor tyrosine kinase)
- AZGP1 (alpha-2-glycoprotein 1, zinc-binding)
- BASP1 (brain abundant membrane attached signal protein 1)
- BIRC3 (baculoviral IAP repeat containing 3)
- BTG1 (BTG anti-proliferation factor 1)
- C3 (complement C3)
- CCL20 (C-C motif chemokine ligand 20)
- CCL5 (C-C motif chemokine ligand 5)
- CCN1 (cellular communication network factor 1)
- CCN2 (cellular communication network factor 2)
- CD3D (CD3 delta subunit of T-cell receptor complex)
- CDC42EP3 (CDC42 effector protein 3)
- CDH13 (cadherin 13)
- CEMIP (cell migration inducing hyaluronidase 1)
- CLDN3 (claudin 3)
- CLDN7 (claudin 7)
- CSF2RB (colony stimulating factor 2 receptor subunit beta)
- CXCL10 (C-X-C motif chemokine ligand 10)
- CYBB (cytochrome b-245 beta chain)
- DDAH1 (dimethylarginine dimethylaminohydrolase 1)
- DEPP1 (DEPP autophagy regulator 1)
- DKK1 (dickkopf Wnt signaling pathway inhibitor 1)
- EDN1 (endothelin 1)
- EFEMP1 (EGF-like fibulin extracellular matrix protein 1)
- F3 (coagulation factor III, tissue factor)
- FADS3 (fatty acid desaturase 3)
- GADD45B (growth arrest and DNA damage inducible beta)
- GBP1 (guanylate binding protein 1)
- GIMAP4 (GTPase, IMAP family member 4)
- GIMAP6 (GTPase, IMAP family member 6)
- GLIPR1 (GLI pathogenesis related 1)
- GNLY (granulysin)
- GREB1 (growth regulating estrogen receptor binding 1)
- GSTA1 (glutathione S-transferase alpha 1)
- HERPUD1 (homocysteine inducible ER protein with ubiquitin like domain 1)
- HLA-DQA1 (major histocompatibility complex, class II, DQ alpha 1)
- HLA-DQB1 (major histocompatibility complex, class II, DQ beta 1)
- HSPA1A (heat shock protein family A (Hsp70) member 1A)
- HSPA2 (heat shock protein family A (Hsp70) member 2)
- IDO1 (indoleamine 2,3-dioxygenase 1)
- IFI27 (interferon alpha inducible protein 27)
- IFI6 (interferon alpha inducible protein 6)
- IFITM1 (interferon induced transmembrane protein 1)
- IL32 (interleukin 32)
- IL4R (interleukin 4 receptor)
- KRT18 (keratin 18)
- LAPTM5 (lysosomal protein transmembrane 5)
- LCK (LCK proto-oncogene, Src family tyrosine kinase)
- MAMLD1 (mastermind like domain containing 1)
- MAOA (monoamine oxidase A)
- MAP7 (microtubule associated protein 7)
- MARCKS (myristoylated alanine rich protein kinase C substrate)
- MT1E (metallothionein 1E)
- NNMT (nicotinamide N-methyltransferase)
- NPDC1 (neural proliferation, differentiation and control 1)
- NRIP3 (nuclear receptor interacting protein 3)
- P3H2 (prolyl 3-hydroxylase 2)
- PAWR (pro-apoptotic WT1 regulator)
- PDGFA (platelet derived growth factor subunit A)
- PDZD8 (PDZ domain containing 8)
- PODXL (podocalyxin like)
- PON3 (paraoxonase 3)
- QPCT (glutaminyl-peptide cyclotransferase)
- REXO2 (RNA exonuclease 2)
- RFTN1 (raftlin, lipid raft linker 1)
- SERPINB2 (serpin family B member 2)
- SERPINB9 (serpin family B member 9)
- SERPINE1 (serpin family E member 1)
- SGK1 (serum/glucocorticoid regulated kinase 1)
- SIK1 (salt inducible kinase 1)
- SLC25A4 (solute carrier family 25 member 4)
- SLC38A1 (solute carrier family 38 member 1)
- SLC7A11 (solute carrier family 7 member 11)
- SMCO4 (single-pass membrane protein with coiled-coil domains 4)
- SMURF2 (SMAD specific E3 ubiquitin protein ligase 2)
- SRGN (serglycin)
- STAP2 (signal transducing adaptor family member 2)
- STAT1 (signal transducer and activator of transcription 1)
- TAGLN (transgelin)
- TAL1 (TAL bHLH transcription factor 1, erythroid differentiation factor)
- TFPI (tissue factor pathway inhibitor)
- THBS1 (thrombospondin 1)
- TNFSF10 (TNF superfamily member 10)
- TRBC1 (T cell receptor beta constant 1)
- TUBB2A (tubulin beta 2A class IIa)
- TUFT1 (tuftelin 1)
- TXNRD1 (thioredoxin reductase 1)
- UGDH (UDP-glucose 6-dehydrogenase)
- VNN1 (vanin 1)
- ZW10 (zw10 kinetochore protein)
